Organism: Homo sapiens
Source: Harmonizome dataset LINCS L1000 CMAP Signatures of Differentially Expressed Genes for Small Molecules
Set type: small molecule perturbation
Association: gene-small molecule associations by differential expression of gene following small molecule perturbation
Measurement: gene expression by L1000 assay

Increased expression (24):
1060P11.3 ABCC5 AGR2 BLTP2 CBR3 CHN1 COL11A1 CPA3 CTTN CXCR4 DNAJC12 EIF1AY ITGA6 KDM5D KRT17 MMP7 NFATC4 PDCD4 RASA4 SIK1 SMAD3 TCN1 TM4SF1 TPD52L1

Decreased expression (49):
- ADM (adrenomedullin)
- AGT (angiotensinogen)
- AOX1 (aldehyde oxidase 1)
- CCNB2 (cyclin B2)
- CCNE2 (cyclin E2)
- CDC20 (cell division cycle 20)
- CDKN2C (cyclin dependent kinase inhibitor 2C)
- COL1A2 (collagen type I alpha 2 chain)
- COL3A1 (collagen type III alpha 1 chain)
- CXCL12 (C-X-C motif chemokine ligand 12)
- DCN (decorin)
- DLK1 (delta like non-canonical Notch ligand 1)
- EFEMP1 (EGF-like fibulin extracellular matrix protein 1)
- EIF5 (eukaryotic translation initiation factor 5)
- FGFR2 (fibroblast growth factor receptor 2)
- FGL2 (fibrinogen like 2)
- FKBP1B (FKBP prolyl isomerase 1B)
- FSTL1 (follistatin like 1)
- FXYD2 (FXYD domain containing ion transport regulator 2)
- GNAS (GNAS complex locus)
- GPX3 (glutathione peroxidase 3)
- H4C3 (H4 clustered histone 3)
- HOXB2 (homeobox B2)
- IGFBP5 (insulin like growth factor binding protein 5)
- IL1R1 (interleukin 1 receptor type 1)
- ITM2A (integral membrane protein 2A)
- LGALS3 (galectin 3)
- LPAR6 (lysophosphatidic acid receptor 6)
- LRRC17 (leucine rich repeat containing 17)
- MGP (matrix Gla protein)
- NT5DC2 (5'-nucleotidase domain containing 2)
- NUSAP1 (nucleolar and spindle associated protein 1)
- PCLAF (PCNA clamp associated factor)
- PEG3 (paternally expressed 3)
- PLAGL1 (PLAG1 like zinc finger 1)
- PTPRC (protein tyrosine phosphatase receptor type C)
- PTTG1 (PTTG1 regulator of sister chromatid separation, securin)
- RGCC (regulator of cell cycle)
- RPIA (ribose 5-phosphate isomerase A)
- RRM2 (ribonucleotide reductase regulatory subunit M2)
- SERPINB2 (serpin family B member 2)
- SLC47A1 (solute carrier family 47 member 1)
- SLPI (secretory leukocyte peptidase inhibitor)
- TAX1BP3 (Tax1 binding protein 3)
- TMSB15A (thymosin beta 15A)
- TOX (thymocyte selection associated high mobility group box)
- TUBB2A (tubulin beta 2A class IIa)
- VAT1 (vesicle amine transport 1)
- ZIC1 (Zic family zinc finger 1)

Gene set: BRD-K19220233_JNK-9L_HEPG2_24_h_0.37_um
